Organism: Mus musculus
Source: Enrichr library RNA-Seq Disease Gene and Drug Signatures from GEO
Set type: genes differentially expressed between conditions of a GEO RNA-seq study
Resource: http://www.ncbi.nlm.nih.gov/geo/

Up-regulated or higher (499):
6430548M08Rik, Coxfa4l3, Abca1, Abca13, Abcg1, Abr, Ace, Acod1, Adam10, Adam15, Adam8, Adgre5, Adgrg3, Adipor1, Adpgk, Ahnak, Ak2, Akr1a1, Alas1, Aldh2, Alox5, Angptl2, Anpep, Anxa1, Anxa2,
Anxa3, Anxa4, Ap3s1, Aplp2, Apobec1, Arg1, Arhgdib, Arid3a, Asns, Asph, Asprv1, Ass1, Atp11a, Atp13a2, Atp1a3, Atp1b3, Atp2b1, Atp5f1a, Atp5f1b, Atp6ap1, Atp6ap2, Atp6v0a1, Atp6v0c, Atp6v0d1, Atp6v0d2,
Atp6v1a, Atp6v1b2, Azin1, B2m, B4galt5, Bach1, BC005537, BC100530, Bin2, Bmi1, Bmpr1a, Bst2, Btg1, Bzw1, C3, C3ar1, C5ar1, Cab39, Calr, Calu, Camp, Canx, Capg, Capn2, Cav2,
Ccdc80, Ccl2, Ccl24, Ccl3, Ccl6, Ccl7, Ccl9, Ccn3, Ccnd1, Ccnd2, Ccng1, Ccr1, Ccr2, Ccr5, Cd14, Cd177, Cd200r1, Cd200r4, Cd274, Cd28, Cd300a, Cd300c2, Cd300lb, Cd300ld, Cd300lf,
Cd33, Cd34, Cd36, Cd44, Cd47, Cd53, Cd63, Cd84, Cd9, Cd93, Cdkn1a, Cds2, Ceacam1, Cebpb, Cers6, Chil3, Ciao2a, Ckap4, Clec4d, Clec5a, Clec4n, Clec7a, Cltc, Cma1, Cndp2,
Cpa3, Cpd, Mcpt1, Crispld2, Csf1, Csf1r, Csf2rb, Csf2rb2, Csf3r, Cstb, Ctsa, Ctsb, Ctsc, Ctsd, Ctsl, Ctss, Ctsz, Cx3cr1, Cxcr2, Cxcr4, Cyba, Cybb, Cyp11a1, Cyp4f18, Dab2,
Degs1, Dgkd, Dhrs3, Dhrs7, Dll1, Dmxl2, Dnmt1, Dse, Dstn, Dusp6, Dennd11, Egr1, Ehd4, Eif4g2, Eif5a, Emilin1, Emilin2, Ero1a, Esd, F10, F13a1, F2r, Fabp5, Fam111a, Fam20c,
Fcer1g, Fcgr1, Fcgr2b, Fcgr3, Fcgr4, Fgd4, Flt1, Fn1, Fndc3b, Fnip2, Fosl2, Fpr2, Frrs1, Fth1, Ftl1, Furin, Fyb1, G6pdx, Galnt6, Gata2, Gbp6, Gca, Gcnt1, Gda, Ggta1,
Gla, Glrx, Glul, GM14548, Gvin3, GM28048, Gvin2, Cstdc4, Gpnmb, Gpr141, Grina, Grn, Gsr, Gusb, Gvin1, Gyg1, Gzma, Gzmb, H2-D1, H2-K1, H2-Q6, H2-Q7, H3f3b, Hba-a1, Hbb-bt,
Hdc, Heatr1, Hgf, Hk3, Hmga1, Hmga2, Hmgn2, Hoxa9, Hp, Hsd11b1, Hspa9, Hspd1, Idh1, Ifi202b, Ifitm1, Ifitm2, Ifitm3, Ifitm6, Igf1, Igf1r, Igf2bp3, Igfbp4, Igsf6, Ikzf1, Il17ra,
Il1b, Il1rn, Il21r, Il2rg, Il1rl1, Il1rl2, Il7r, Insr, Irf7, Irgm1, Itga6, Itgam, Itgb2, Itgb2l, Itgb5, Itm2b, Kcnab2, Kcnn4, Klra2, Kpna2, Lair1, Lamp1, Lamp2, Lasp1, Lcn2,
Lgals1, Lgals3, Lgals3bp, Lgals8, Lgals9, Lgmn, Lhfpl2, Lilrb4b, Lilra6, Lilrb4a, Litaf, Lmna, Lpl, Lrp1, Lrp12, Lrpap1, Lrrc59, Ltf, Ly6c2, Ly6a, Lyst, Lyz2, Maf, Man1a, Mapkapk3,
Mcemp1, Mcpt2, Mcpt4, Mdm2, Megf9, Mfge8, Mfsd1, Mgst1, Mindy1, Mmp12, Mmp13, Mmp8, Mpo, Mpp1, Mrc1, Mrgpra2b, Ms4a6b, Ms4a6c, Ms4a6d, Msn, Msrb1, mt-Atp6, mt-Co1, mt-Co2, mt-Cytb,
mt-Nd1, mt-Nd2, mt-Nd4, mt-Nd5, mt-Nd6, Mtus1, Mxd1, Myo1f, Myof, N4bp1, Nabp1, Naip2, Nceh1, Ncf1, Ncf2, Nfe2, Nfe2l2, Ngp, Nhsl2, Niban2, Nin, Notch1, Npc1, Npc2, Nrp1,
Nrp2, Nrros, Nt5e, Nucb1, Oas1a, Oas3, Oasl2, Osbpl8, Padi2, Padi4, Papss2, Pde2a, Pdha1, Pdxk, Pf4, Pgap1, Pgd, Pglyrp1, Phgdh, Pik3ap1, Pira2, Pla2g7, Plau, Plaur, Pld3,
Plec, Plek, Plin2, Plod3, Plxna1, Plxnd1, Prdx1, Prkcd, Prtn3, Psap, Psat1, Ptafr, Ptpn1, Pygl, Rab1a, Rab44, Ran, Rap1b, Rbms1, Rcc2, Retnlg, Rgl1, Rgs1, Rhob, Rigi,
Ripor2, Rnf128, Rnf149, Rnf19b, Rnf213, Rnh1, Rorc, RP24-560O24, Rpn1, Rrm2, S100a4, S100a6, S100a8, S100a9, Samhd1, Samsn1, Sat1, Scamp1, Scarb2, Scin, Sdc4, Sdcbp, Sell, Serpinb1a, Serpinb2,
Serpinb6a, Sgms2, Sgpl1, Shisa5, Siglec1, Sirpa, Sirpb1c, Slc23a2, Slc25a5, Slc30a4, Slc37a2, Slc38a2, Slc3a2, Slc40a1, Slc7a11, Slc7a2, Slc7a5, Slc7a8, Slfn1, Slfn2, Slfn4, Slpi, Snx18, Soat1, Sorl1,
Sort1, Sox18, Specc1, Spp1, Sptbn1, Srgn, Stab1, Stat1, Stfa1, Stfa2, Stfa2l1, Stfa3, Stk26, Stom, Sypl1, Tagln2, Tcn2, Tfec, Tgfbr1, Tgm2, Thbs1, Tifab, Timp2, Tlr13, Tlr4,
Tlr7, Tlr8, Tmem164, Tnfaip2, Tnfrsf1b, Tns3, Tph1, Tpp1, Trem2, Trf, Tspan14, Tuba4a, Tyrobp, Ugcg, Upp1, Vat1, Vcan, Vcl, Vim, Vsir, Xdh, Ybx3, Ywhab, Zeb2

Down-regulated or lower (497):
Eif4a2, Chd9, Ptms, Cyp4f16, Tpt1, Hivep2, Fgd2, Arid4a, Rin3, Pea15a, Nup210, Cyrib, Hmgcs1, Ly75, Brd2, Srebf2, Gm15500, Capzb, Tpcn1, Tpr, Tep1, Wnk1, Rps29, Marcks, Mcl1,
Rpl28, Btla, Arpc2, Fxyd5, Wasf2, Pfn1, Supt20, Rnase6, Tmem123, Rps19, Sbf1, Mink1, Rpl35a, Adcy7, Rpl4, Cd82, Scd2, Cst3, Id2, Rpsa, Neurl3, Taldo1, Rpl27a, Rpl31, Akna,
Dbnl, Mia2, Mpeg1, Pik3cg, Gm8355, Rps10, Rpl17, Ncoa3, Sh3kbp1, Flnb, Rpl8, Lifr, Plekho1, Rpl13a, Zmiz1, Wdfy3, Rpl32, Hnrnpa1, P2ry10, Pdia3, Smg1, Eif3a, Vasp, Ucp2, Rpl9,
Arpc3, Pgam1, Srsf11, Sh3bgrl3, Crip1, Clic1, Rpl14, Hmgcr, Clec9a, Rps14, Rps12, Man2b1, Cytip, Prpf38b, Rpl22, Rpl23a-ps3, Rpl23a, Gdi2, Tmem176a, Tm6sf1, Eef1a1, Rpl3, Ankrd13a, Rpl21, St6gal1, M6pr,
Hipk1, Pip4k2a, Eno1, Ubb, Rpl37rt, Gapdh, Herpud1, Rtcb, Hnrnpul2, Tuba1b, Ap1s3, Uvrag, Ppm1m, Macroh2a1, Actr3, Rps11, Dock10, Ubc, Afdn, Plxnc1, Tab2, Asah1, Rps27, Hsp90ab1, Il1r2,
Snx22, Rps16, Asb2, Rps20, Fau, Tubb5, Cysltr1, Gsn, Jaml, Prex1, Tmsb4x, Psmb8, Col4a2, Irf5, Qpct, Napsa, Ighm, Rpl12, Ifngr1, Fnbp1, Cd180, Jak2, Fuca2, Actg1, Card11,
Itgax, Commd8, Serf2, Rtl8b, Rpl26, Fgl2, Cdh1, Irf8, Atp1a1, Slc72a1, Tbc1d14, Srrm2, Avil, Apobec3, Colgalt1, Eef1b2, Rps8, Naga, Ezh2, Rtn1, Arhgap30, Ly6e, Dync1h1, Chuk, Plp2,
Rps23, Ptma, Gbp2, Tyk2, Acox3, Hcls1, Rpl41, Pitpna, Psmb9, Tpm4, Rpl11, Birc6, Arhgef6, Rpl10, Rpl29, Gpi1, Rps25, Calm1, Rps7, H2-Aa, Sh3bp1, Evi2b, Tlr3, Cbl, mt-Co3,
Serpinb9, Rplp2, Rbm3, Ifi205, Tln1, Xcr1, Eif3f, Naaa, Otulinl, Rps27a, Morc2a, Ddx5, Abca3, Myadm, Pkm, Cyp51, Gng2, Tnfaip8, Laptm5, Hsd17b4, Mtmr4, Rps3a1, Adipor2, Gm10275, Kmt2a,
Cdc42, Rps18, H2az1, Kdm3b, Rps17, Itgb7, Camk1d, Fam168b, Rps5, Rpl6, Pgk1, Pik3r5, Mknk2, Ranbp2, Cd7, Hepacam2, Cd74, Rps7-ps3, Wdfy4, Rps26, Efr3a, Slc4a7, Rps28, Fos, Sri,
Hexb, Nedd4, Rac1, Slc46a3, Ppp1r18, H2-DMb2, Notch2, Fasn, Sdc3, Map4k1, Cadm1, Myl12b, Rbpj, Mndal, Cap1, Tpi1, Rpl23, Got2, Tmem176b, Hspa1b, Eif3e, Mycbp2, Gm2a, Sh3bgrl, Ccdc88b,
9930111J21Rik2, Arhgap18, Huwe1, Ap2b1, Spg21, Dock5, Dynlt1b, Itch, Macf1, Ccdc50, Strip2, Rnf145, Ap2a2, Gm7536, Hspa8, Tmsb10, Rps3, Gm9794, Cox7a2l, Nckap1l, Mapk14, Col4a1, Rp2, Apol7c, Picalm,
Gnai2, Antxr2, Lrrc8c, Pcdh7, Gm12918, H2-DMa, H2-DMb1, Psme1, Baz1a, Rpl7a, Lars2, S100a10, P4hb, Rpl13, Coro1a, Zmiz2, Rtn4, Pabpc1, Eef2, Inpp5d, Sft2d2, Rps15a, Rpl39, Mbnl1, Tuba1a,
Tpm3, Tfrc, Acsl5, Cep85, Axl, Ivns1abp, Ctnnd1, Pak1, Prcp, Arrb1, Eif4b, Sf3b1, Dcaf12, H2-Eb1, Iqgap2, Alox5ap, Ppia, Sdad1, Prelid1, Rpl19, Lrrk2, Dock8, Sod1, Rps24, Rgs10,
Rps13, H2-Ob, Mdh2, Rack1, Pik3cd, Naca, Plbd1, Hspa5, Ranbp9, Hps5, Dennd1b, Cd24a, Itgae, Myo1c, Ciita, Tmpo, Tmbim6, Gcsam, Rplp0, Pcbp2, Gm15427, Oaz1, Slc38a6, Rpl10a, Rpl10a-ps1, Ctnna1,
Hspa1a, Rpl18, Rps2, Ldha, Hps3, Unc119b, Ywhah, Lsp1, Ehbp1l1, Ckb, Rpl15, Rpl30, Lrba, Stk17b, Mob1a, Cnot1, Rpl7, Plekha1, Hsp90aa1, Zfp710, Ctdsp2, Caprin1, Arhgap45, Rpl35rt, Cfl1,
Eif3h, Rps23-ps1, Efhd2, Plekha2, Cfp, Lcp1, Coro2a, Fdps, Ppfia4, Fmnl2, Pum2, Bin1, Arsb, Sla, Rab43, Rbbp7, Ppt1, Arhgdia, Rps21, Rpl34, Uba52, Serpinb6b, Sema4d, Zyx, Plcb2,
Gng10, Rps6, Wdr1, Cdh17, Pld4, Dst, Rpl18a, Serinc3, Rab7b, Cfh, H2-Ab1, Niban1, Odc1, Zfp106, Dpp4, Rps6-ps4, Dpep2, Plekho2, Nsmaf, Unc93b1, Cnn2, Prkar2a, Itpr1, Cxcl16, Cd2ap,
Spag9, Ptpn22, Srgap3, Myl6, Serp1, Hsp90b1, Ifi30, Actn1, Mlec, Palld, Rplp1, Fkbp5, Rps4x, Miga1, Grk2, Fads1, Tbc1d9, Naalad2, Xlr, Myh9, Syngr2, Atox1, Atp8a1, Actb, Cd52,
Grb2, Cct5, Pip5k1c, Vars1, Atp6-ps, Cotl1, Fryl, Rps15, Aldoa, Anxa6, Gm28661, Stx7, Rpl37a, Rps9, Tbc1d8, Gnas, Rpsa-ps10, Prkd3, Shtn1, Nap1l1

Gene list: Ezh2 Spleen Knockout GSE76602
Study: GSE76602
